Organism: Homo sapiens
Source: Harmonizome dataset LINCS L1000 CMAP CRISPR Knockout Consensus Signatures
Set type: gene perturbation
Association: gene-gene associations by differential expression of gene A following perturbation of gene B
Measurement: gene expression by L1000 assay

Increased expression (250):
MX1, NFATC3, ISG15, RPS4Y1, TNS1, SFRP1, G0S2, MGLL, RNF167, HSPA1A, HSPB8, HERC5, AFF1, EEF1A2, PKD1P1, PBX3, CALCA, COL14A1, GAB2, ANXA3, RET, IL32, ACADVL, BST2, MICAL1,
LGALS3BP, LSM5, KLF6, IFI27, MAT2A, TTC39A, NUDT9, PXDN, LPCAT1, FLRT3, PIK3CD, TENT5A, MYBL2, C7, FBXW7, ESYT1, PTGER3, NAV2, SCUBE2, NID1, PLAAT3, FGFR1, RPL10, AMOTL2, DEGS1,
NPIPA1, RBM26, STK10, IFI44L, MKNK2, ADGRL2, RUFY2, HAL, CXCL14, CTSC, SLC39A6, MLXIP, INSR, ITIH5, DCLK1, AKAP12, CDV3, SSBP2, NVL, IGF1, PNN, WARS1, TRIM22, PRKD2, LRRFIP1,
GOLM1, IGF1R, CDIPT, MGP, ZYX, SYBU, FLNA, OAS3, ANK2, LAMP1, TSPAN8, SLC43A3, PRSS8, HOXC6, ZMYND8, CALML5, RETREG1, SMARCC2, IFIT1, MT2A, TFPI2, DPT, FBP1, NKTR, GALNT6,
NELL2, MFAP4, PILRB, NFIB, PLXNB2, FABP4, ACTN4, TACC2, THBS4, PAN2, LY6E, ECPAS, TNFRSF10B, TNIP1, PLA1A, SLIT2, IMPDH1, UCP2, SCNN1A, BLTP2, DSG1, TFF1, SETD5, RAB38, ULK1,
ARMCX2, FXYD6, MPDZ, GULP1, AURKB, RRAD, FUS, CFD, ACOT7, FAM50A, CDKN1A, NBEAL2, ABCA3, CNDP2, L1CAM, KRT1, EIF3B, DNAJB2, HSPA6, PLOD3, PCBP1, KLC1, CXCL12, RBM5, SETBP1,
SPG7, ZDHHC7, IRF7, SASH1, DYSF, PLIN2, MAFB, CALCB, PMM2, NECTIN2, MSN, SPAG5, SRSF6, PLCB4, FNBP4, EIF4G1, TMEM45A, PYCARD, ZFAND5, ACACB, ACKR3, OASL, STX16, GOLGA8A, KMT2A,
FIS1, PEBP1, PSMD2, RIGI, HYOU1, NUMA1, COX7A1, RAP1GAP2, CEMIP2, XPO7, HNRNPAB, ANO1, GSTT1, COL16A1, YY1AP1, MVP, USP4, NOLC1, SRRT, RASA4, KLF7, MX2, HNRNPM, ARG2, EPHA2,
AOC3, BRD4, RBM6, DUSP7, GP1BB, SLC67A1, RNF10, CD55, ESRP2, RHBDF1, KDM5D, SLC19A2, TRIP6, NR5A1, MCAM, CARM1, ADCY9, ASAP1, MCM7, PDZK1IP1, SEMA3B, AACS, NINL, MYO1B, CRYBG3,
UBR4, GYS1, SEMA3G, CLIP2, ACTA1, IFIT3, LIG1, CYB5R2, ARMCX1, SCRIB, NUCLEOLIN, NR4A2, BID, BAHCC1, DYNC1H1, PER1, CAV1, CCND3, CPSF6, XBP1, EPB41L3, TJP2, SH3BGRL3, ADGRE5, SLC6A14

Decreased expression (248):
MAP7 KRT19 AKR1C3 FGFR3 FAIM SCRG1 S100A8 TMEM158 GFAP CPA3 HPGDS CEMIP CHI3L1 MAGEA3 RPA3 KRT13 KRAS TMEM14A KRT5 GALNT1 S100A9 SLC1A3 LTF SCN3A NDUFB5
SERPINE2 SLC14A1 DIPK1A VCAM1 GRIA2 SPON1 S100A2 CEP70 APOBEC3G HTRA1 CD69 F3 SERPINI1 TMEM14B DRC9 AQP4 SKP1 AGT NNMT FTH1 PLPPR1 SRGN TIMM22 BAMBI CSRP3
GLUD1 TBC1D31 SNAI2 GJA1 CRIPT EVI2A CNN3 COMMD8 NXT2 RNASE1 EFHC2 PMP22 PITX3 ELP4 ABCC4 SELENOF CD58 TPSAB1 CLCA1 DCK FCGBP DLEU1 PSMD10 ANXA1 CD59
DKK1 FCER1A GCLC DUSP2 TM4SF1 COPS7A FOLR1 CLU ENC1 HDDC2 ALOX5AP TIPRL PRKACB PCSK1 HMGCS2 APOC1 RPS5 GTF2A2 PMP2 SPINK4 ITGB3BP PRKD3 KRT6A PSPH CDKN3
PERP LTBP1 TSPAN6 CLCN3 NDFIP1 GSTO1 NEK2 CHI3L2 ITGAE HNMT NR2F1 PTPRD KLRB1 TMEM106B CNR1 GOLT1B OLR1 MMP12 MAD2L1 BBOX1 CLCA4 SLC2A5 PLPPR4 ADH5 EMX2
CD48 RGCC GPR88 AKR1C2 ACYP2 CD9 SKAP2 NME5 ADORA2B POLB DOK5 GPM6A LOX NSL1 DNAJC6 ADIRF EAF2 SLC15A2 THAP1 ACTR3 ST18 AKR1C1 ACOT13 NRGN SLC16A4
BAALC CYB5R4 CAMK2N1 ZCCHC10 ADD3 CSTA MPC2 MGAT2 PECR DMAC2L PEA15 FPR1 PDCD10 SAT1 TRIM29 UPK1B ADAMDEC1 COX7A2 DEFA5 TMEM38B ANGPT1 MRPL39 PRSS21 COL11A1 ITGB4
ATP5F1C SAR1B EREG SPOCK1 GLUD2 PEX2 PTTG1 ADAM28 RSL24D1 MGST2 ARHGAP22 IL7R APOC2 CEL CP SDHAF3 FABP7 MRPL13 CAPZA2 HPGD KCNJ2 SOD1 MMP1 LCN2 DPY19L2P2
SLC7A11 TFEC MT3 RGS1 ALDH3A2 TMEM267 FOXF2 PRDX4 SLC38A6 ZNF226 SPRR3 NPC2 GMNN SPINK2 TSPAN5 VSIG4 PDGFRA LEF1 GNG10 TRIB2 DYNC1I1 DHRS3 ALDH6A1 KRT15 GOLPH3L
STX8 IRF6 PIR ERCC4 SRC TCEAL1 IGFBP1 MRPL58 RCN2 POLE2 COMMD3 VSNL1 CD38 C3 DEPTOR PPA2 PCLAF GPN1 TNFAIP3 SLC44A4 TTC33 SLCO1B3 H2AC8

Set: FANCA
Fanconi anemia, complementation group A. The Fanconi anemia complementation group (FANC) currently includes FANCA, FANCB, FANCC, FANCD1 (also called BRCA2), FANCD2, FANCE, FANCF, FANCG, FANCI, FANCJ (also called BRIP1), FANCL, FANCM and FANCN (also called PALB2). The previously defined group FANCH is the same as FANCA. Fanconi anemia is a genetically heterogeneous recessive disorder characterized by cytogenetic instability, hypersensitivity to DNA crosslinking agents, increased chromosomal breakage, and defective DNA repair. The members of the Fanconi anemia complementation group do not share sequence similarity; they are related by their assembly into a common nuclear protein complex. This gene encodes the protein for complementation group A. Alternative splicing results in multiple transcript variants encoding different isoforms. Mutations in this gene are the most common cause of Fanconi anemia. [provided by RefSeq, Jul 2008] (NCBI Entrez Gene Database, 2175)
Link: https://ncbi.nlm.nih.gov/gene/2175
